Gene list: BRD-M86331534_BJM-ctd2-9_A549_6.0_h_10.0_um
Species: Homo sapiens
Database: Harmonizome dataset LINCS L1000 CMAP Signatures of Differentially Expressed Genes for Small Molecules
Set type: small molecule perturbation
Association: gene-small molecule associations by differential expression of gene following small molecule perturbation
Measurement: gene expression by L1000 assay

Increased expression (145):
- 1060P11.3
- ABAT (4-aminobutyrate aminotransferase)
- ADIRF (adipogenesis regulatory factor)
- ALDH2 (aldehyde dehydrogenase 2 family member)
- AREG (amphiregulin)
- ARHGAP29 (Rho GTPase activating protein 29)
- ARMCX1 (armadillo repeat containing X-linked 1)
- ARPP19 (cAMP regulated phosphoprotein 19)
- ASNS (asparagine synthetase (glutamine-hydrolyzing))
- ATF3 (activating transcription factor 3)
- ATF4 (activating transcription factor 4)
- AZGP1 (alpha-2-glycoprotein 1, zinc-binding)
- BAX (BCL2 associated X, apoptosis regulator)
- BCL2A1 (BCL2 related protein A1)
- BHLHE40 (basic helix-loop-helix family member e40)
- BMP2 (bone morphogenetic protein 2)
- BTG2 (BTG anti-proliferation factor 2)
- CA2 (carbonic anhydrase 2)
- CA4 (carbonic anhydrase 4)
- CAPG (capping actin protein, gelsolin like)
- CCL2 (C-C motif chemokine ligand 2)
- CCL20 (C-C motif chemokine ligand 20)
- CCN1 (cellular communication network factor 1)
- CDC42 (cell division cycle 42)
- CDKN1A (cyclin dependent kinase inhibitor 1A)
- CHST2 (carbohydrate sulfotransferase 2)
- CLDN3 (claudin 3)
- COL9A3 (collagen type IX alpha 3 chain)
- CTTN (cortactin)
- CXCL2 (C-X-C motif chemokine ligand 2)
- CXCL8 (C-X-C motif chemokine ligand 8)
- DDIT3 (DNA damage inducible transcript 3)
- DDIT4 (DNA damage inducible transcript 4)
- DNAJB2 (DnaJ heat shock protein family (Hsp40) member B2)
- DRAM1 (DNA damage regulated autophagy modulator 1)
- DRC9 (dynein regulatory complex subunit 9)
- DUSP5 (dual specificity phosphatase 5)
- DUSP6 (dual specificity phosphatase 6)
- EGR1 (early growth response 1)
- EGR2 (early growth response 2)
- EGR3 (early growth response 3)
- EIF2S3 (eukaryotic translation initiation factor 2 subunit gamma)
- EIF5A (eukaryotic translation initiation factor 5A)
- EMP1 (epithelial membrane protein 1)
- EREG (epiregulin)
- ETS1 (ETS proto-oncogene 1, transcription factor)
- EZR (ezrin)
- FADS3 (fatty acid desaturase 3)
- FAS (Fas cell surface death receptor)
- FBP1 (fructose-bisphosphatase 1)
- FDXR (ferredoxin reductase)
- FEZ1 (fasciculation and elongation protein zeta 1)
- FHL2 (four and a half LIM domains 2)
- FOS (Fos proto-oncogene, AP-1 transcription factor subunit)
- FOSB (FosB proto-oncogene, AP-1 transcription factor subunit)
- FOSL1 (FOS like 1, AP-1 transcription factor subunit)
- G0S2 (G0/G1 switch 2)
- GAB2 (GRB2 associated binding protein 2)
- GADD45A (growth arrest and DNA damage inducible alpha)
- GADD45B (growth arrest and DNA damage inducible beta)
- GEM (GTP binding protein overexpressed in skeletal muscle)
- HBEGF (heparin binding EGF like growth factor)
- HERPUD1 (homocysteine inducible ER protein with ubiquitin like domain 1)
- HLA-B (major histocompatibility complex, class I, B)
- HLA-DQA1 (major histocompatibility complex, class II, DQ alpha 1)
- HSPA13 (heat shock protein family A (Hsp70) member 13)
- HSPA5 (heat shock protein family A (Hsp70) member 5)
- HSPA6 (heat shock protein family A (Hsp70) member 6)
- IER2 (immediate early response 2)
- IL17RB (interleukin 17 receptor B)
- IL6 (interleukin 6)
- INPP1 (inositol polyphosphate-1-phosphatase)
- JUN (Jun proto-oncogene, AP-1 transcription factor subunit)
- JUNB (JunB proto-oncogene, AP-1 transcription factor subunit)
- JUND (JunD proto-oncogene, AP-1 transcription factor subunit)
- KLF2 (KLF transcription factor 2)
- KLF4 (KLF transcription factor 4)
- KLF6 (KLF transcription factor 6)
- KLHL24 (kelch like family member 24)
- KRT17 (keratin 17)
- KRT18 (keratin 18)
- LIF (LIF interleukin 6 family cytokine)
- MAFF (MAF bZIP transcription factor F)
- MAOB (monoamine oxidase B)
- MCL1 (MCL1 apoptosis regulator, BCL2 family member)
- MT1E (metallothionein 1E)
- NFIL3 (nuclear factor, interleukin 3 regulated)
- NFKBIA (NFKB inhibitor alpha)
- NINJ1 (ninjurin 1)
- NR4A1 (nuclear receptor subfamily 4 group A member 1)
- NR4A2 (nuclear receptor subfamily 4 group A member 2)
- NR4A3 (nuclear receptor subfamily 4 group A member 3)
- ORM1 (orosomucoid 1)
- P2RX4 (purinergic receptor P2X 4)
- PELI1 (pellino E3 ubiquitin protein ligase 1)
- PHLDA1 (pleckstrin homology like domain family A member 1)
- PLAAT3 (phospholipase A and acyltransferase 3)
- PLK3 (polo like kinase 3)
- PMAIP1 (phorbol-12-myristate-13-acetate-induced protein 1)
- PNKP (polynucleotide kinase 3'-phosphatase)
- PPP1R15A (protein phosphatase 1 regulatory subunit 15A)
- PTGER4 (prostaglandin E receptor 4)
- PTGS2 (prostaglandin-endoperoxide synthase 2)
- PTX3 (pentraxin 3)
- RAB11FIP1 (RAB11 family interacting protein 1)
- RELB (RELB proto-oncogene, NF-kB subunit)
- RGCC (regulator of cell cycle)
- RGS2 (regulator of G protein signaling 2)
- RIOK3 (RIO kinase 3)
- RPS27L (ribosomal protein S27 like)
- RRAD (RRAD, Ras related glycolysis inhibitor and calcium channel regulator)
- RRAS2 (RAS related 2)
- SARS1 (seryl-tRNA synthetase 1)
- SAT1 (spermidine/spermine N1-acetyltransferase 1)
- SCGB2A2 (secretoglobin family 2A member 2)
- SDC4 (syndecan 4)
- SEC14L1 (SEC14 like lipid binding 1)
- SERPINA3 (serpin family A member 3)
- SERPINA5 (serpin family A member 5)
- SERPINE1 (serpin family E member 1)
- SESN1 (sestrin 1)
- SH3GLB2 (SH3 domain containing GRB2 like, endophilin B2)
- SIK1 (salt inducible kinase 1)
- SLC25A36 (solute carrier family 25 member 36)
- SOCS1 (suppressor of cytokine signaling 1)
- SOCS2 (suppressor of cytokine signaling 2)
- SOD2 (superoxide dismutase 2)
- SOX4 (SRY-box transcription factor 4)
- SPRY2 (sprouty RTK signaling antagonist 2)
- TAF1D (TATA-box binding protein associated factor, RNA polymerase I subunit D)
- TAGLN2 (transgelin 2)
- TBC1D9 (TBC1 domain family member 9)
- TMEM176B (transmembrane protein 176B)
- TNFAIP3 (TNF alpha induced protein 3)
- TNFRSF10B (TNF receptor superfamily member 10b)
- TNIP1 (TNFAIP3 interacting protein 1)
- TPD52 (tumor protein D52)
- TRIB3 (tribbles pseudokinase 3)
- TRIM22 (tripartite motif containing 22)
- TSC22D3 (TSC22 domain family member 3)
- UPP1 (uridine phosphorylase 1)
- WARS1 (tryptophanyl-tRNA synthetase 1)
- XBP1 (X-box binding protein 1)
- ZC3H12A (zinc finger CCCH-type containing 12A)
- ZMAT3 (zinc finger matrin-type 3)

Decreased expression (118):
ADD3, AKR1B10, ALDH3A1, AQP3, ASPM, AURKA, AURKB, AUTS2, BASP1, BCL11B, BIRC5, BLCAP, BUB1, CBR3, CCNA2, CCNB1, CCNB2, CDC25A, CDC25C, CDC7, CDCA3, CDCA8, CDH11, CDK1, CDKN3,
CENPA, CENPE, CENPF, CEP55, CEP68, CKAP2, CPS1, CXCL12, CXCL14, DEGS1, DES, DLGAP5, DPYSL2, EIF1AY, FAM111A, FRZB, GAS1, GPSM2, GTSE1, GZMA, GZMK, HJURP, HMGB3, HMGCR, HMGN3,
HMMR, HOPX, HOXC6, HPGD, IFI44L, IMPA2, ITGA6, KIF11, KIF14, KIF15, KIF18B, KIF20A, KIF23, KIF2C, LBR, LEF1, LXN, LYPD1, MAT2A, MEF2C, MKI67, MRTFB, MSRB1, MYH11, NCAPG,
NDC80, NDN, NEIL3, NEK2, NETO2, NQO1, NR2F2, NRP1, NTS, NUSAP1, PBK, PDE10A, PIMREG, PLEKHA5, PLK1, PLN, PLXNC1, PRKCB, PTTG1, RAB13, ROBO1, RPS11, RRM2, SOX11, SPC25,
STUB1, TACC3, TCN1, TFAP2A, TGFBR2, TNNT1, TOP2A, TPM2, TPX2, TRIB2, TSEN2, TTK, UBE2C, UGT2B28, VCAN, WT1, YWHAB, ZMIZ1
